SNAPC4
Homo sapiens, Harmonizome dataset LINCS L1000 CMAP CRISPR Knockout Consensus Signatures

small nuclear RNA activating complex, polypeptide 4, 190kDa.  (NCBI Entrez Gene Database, 6621)

Link: https://ncbi.nlm.nih.gov/gene/6621
Set type: gene perturbation
Association: gene-gene associations by differential expression of gene A following perturbation of gene B
Measurement: gene expression by L1000 assay

Increased expression (250):
ADM, MAP7, CXCL10, GLUL, TPD52L1, C3, GBP2, NRCAM, GPRC5A, IDO1, PLAAT4, AK4, BTF3P11, CXCL11, IFI16, ATF3, IKBKE, CAMK2N1, CFB, GBP1, CXCL9, ISG20, NRN1, NNMT, SLC2A5,
TMEM158, PITX1, C1S, ARHGEF3, AGT, TPM4, CTSB, DEPTOR, SLN, CHI3L1, ERAP2, NDFIP1, GAP43, RTP4, IGFBP5, SLC1A3, H1-2, RHOB, AKR1C3, IL2RG, CEMIP, NIBAN1, KYNU, LTF, PLOD2,
VSIG4, DEPP1, CHEK2, EVI2A, RNF128, RBM34, ALDH1A1, TNFSF10, ZNF395, C1R, YWHAH, RCAN1, GALNT12, PNMA2, IGFBP6, CFI, VLDLR, TNNC1, CD2, AKR1B10, FGFR3, H2AC6, PLA2G2A, SAT1, APOL1,
GPNMB, F2RL1, PEA15, PAX6, HDDC2, THBS2, PDE8B, VSNL1, BIK, MET, AIM2, S100A10, RETREG1, GALNT2, CD14, RAD23B, PTP4A1, ETHE1, IFRD2, GFAP, STMN2, NUPR1, NDRG1, EFEMP1, EHBP1,
SERPING1, MEN1, AREG, TIMM9, COQ8A, FCGBP, HMGCS2, AHSG, CIAO3, TMOD1, MPZL2, LPAR6, SERPINE2, CA12, PROS1, STMN4, SNX11, ANXA1, C1QB, JUNB, HPGDS, CD38, EGR1, CNTN1, PRKD3,
TLK2, CD163, SNX10, PTRH2, HTRA1, SERPINA1, LOX, GPX2, CA9, RNASE6, P3H2, MYO1C, SERPINB1, POLB, LARP6, OPTN, PI3, MYRF, TWF1, HOXB7, LBH, SYNGR3, STC2, FOLR1, GALNT3,
DNAJB9, FXYD3, CASP7, ENO2, SH3TC1, SLA, ITGB4, CSRP3, CORO1A, SAMSN1, DUOX2, ADAM28, ADAMDEC1, PSMB9, FYB1, MMP7, NCKAP1L, SASH3, IL15RA, TNFRSF12A, ARPP19, IFIT3, ATP6V0E2, ZFP36L2, APOL6,
CLEC5A, CD3D, H2AC8, CD55, ABCC3, BHLHE41, PRAME, IRAG2, LGALS4, SLPI, MMD, PKM, TARBP1, AK1, ALOX5AP, MALL, SLC22A5, FPR1, SPRR3, P2RX5, AKAP7, SEC14L2, PERP, ARL6IP5, FOXF2,
RPA2, MAL, TMEM176A, TCAF1, SMAGP, APOBEC3G, HILPDA, BTN3A3, SH3GL2, PAM, ASNS, CXCL13, SCARB2, CLTB, SERP1, ELF3, SHTN1, IL18, SLC2A1, SLC2A3, CD74, TFF2, CADM1, GATA6, C1QA,
RAB29, DDIT3, LY96, ARPC5, STOM, CRIPT, RMND1, MARCHF1, CCR5, KCNJ16, ARHGAP15, AUTS2, MUC5B, IL32, GABRE, PALLD, APOBEC3B, CRYAB, GRK5, CLDN7, TATDN2, PTPRO, TMEM176B, TAGLN2, LRRC15

Decreased expression (249):
GAPDH NFATC3 STK10 PUF60 ZBTB20 AKR7A2 FABP4 NOTCH2NLA NPIPB3 USP7 ACAT2 CRABP2 BCHE LGALS1 DEGS1 HELLS RUFY2 PRDX2 MLPH ASCL1 NES CYP4B1 SCRIB MPDZ PTPRE
HMGB3 DCLK1 SCGB2A2 ESR1 EEF1D RAPSN FXYD6 SCUBE2 CDC42EP3 FBXW12 MCAM SCAF4 FGFR1 SEMA6A CALCA DPT RBM26 MATN2 CTSG DACH1 SLIT2 LAMP5 G0S2 ISYNA1 JMJD1C
HAL ARHGAP29 MPO FRZB TSPYL5 GULP1 MGLL EMP2 FADS1 PAPSS2 RSRP1 APOD NSD2 PBX3 GOLGA8A ARID4A CEP15 ZNF160 ADGRF5 VPS13A CST6 FSTL1 GOLGA8H LONP2 PNN
CYC1 GREM1 AZU1 ARGLU1 ANKS1A NUP210 TUBA1A BARD1 ALDH1A2 ARL4A SIDT2 CTBP2 CXCL12 WSB1 KLC1 IGF1 HNRNPM NVL SLC43A3 LCP1 RAB38 SLC35E2B ORC6 CXCL14 HAUS2
MT1E COL4A3 TMSB15A CHP2 ARMCX1 CCNL2 LORICRIN KAZN CD36 TAOK1 FASN TMEM63A HMGN5 FAM193A CROCCP2 CCZ1B PRP4K AGTR1 C7 RUFY3 FAM13B CDC7 DDX3Y PILRB ATP5ME
NKTR ARHGEF40 GPM6B ZC3HAV1 PLAT EXPH5 ZNF721 GUSBP3 CARD8 OGN KCNN2 KRT2 TM7SF2 EIF1AY KDM5D USP4 MSANTD2 FTO HNRNPA2B1 DNA2 FDPS LCE2B AKR7A3 KLF3-AS1 CCN2
SFPQ SQLE TARDBP RABEP2 HAUS3 NBEA COL21A1 PRR11 EPHX3 MCM7 CHRDL1 SCNN1A RPL23AP32 PKD1P1 SCGB1A1 USP48 CCL18 ZCCHC24 L3MBTL1 PCNX4 MCOLN1 KLHL23 ADIRF NFIB GRAMD1C
SLC75A1 KRT14 ACOT7 INPP5A ZNF551 COX8A MMP1 OTUD3 CHD9 MFAP2 NUTF2 CADPS2 AHNAK EDRF1 STT3A BPIFA1 TXLNA TMEM45A POLR3G SYNM PELI1 SRGN SRSF6 NTAN1 MTF2
CTH ANXA6 PTN FANCL N4BP2L2 SMTN KRT1 PUM1 HDAC1 GFOD3P ERI2 LEPR ZNF516 ATP8B1 IL11RA NR3C2 AGO2 E2F8 CXCL6 COL3A1 FLNC ANKRD11 KLHL21 ADGRL2 TGFBR3
SPG7 ZDHHC6 BANK1 EVA1B RPL10 PNISR RNASE1 NPIPA1 DSC1 LSM5 POLG2 GSE1 RALGPS2 CPT1A SDC3 CCL13 SPAG16 NDE1 CPOX SEMA5A SLC25A5 PLA1A TTC39A ADGRA3
